Compound: flunarizine
Species: Homo sapiens
Database: DSigDB
Evidence: expression signature from Connectivity Map microarrays

Up in HL60 cells (1):
- APP (amyloid beta precursor protein)

Up in MCF7 cells (4):
- DDIT3 (DNA damage inducible transcript 3)
- DDIT4 (DNA damage inducible transcript 4)
- SLC7A11 (solute carrier family 7 member 11)
- VEGFA (vascular endothelial growth factor A)

Down in PC3 cells (10):
ABO, BRAP, DMP1, GABBR2, MUC5B, NCS1, PRB1, SIX3, SLC11A1, SMR3A
